Gene list: CPC012 ASC 24H-BRD-K88556033-10.0
Species: Homo sapiens
Database: Enrichr library LINCS L1000 Chem Pert
Set type: genes differentially expressed after treatment with a drug or compound
Resource: https://clue.io/

Up-regulated or higher (12):
CDK6 HRH3 CDC20 ART3 GATA3 MVB12B NAV2 C11orf71 DHRS12 DDX18 NFKBIB DPT

Down-regulated or lower (21):
- ANKRD12 (ankyrin repeat domain 12)
- CD58 (CD58 molecule)
- ASMT (acetylserotonin O-methyltransferase)
- ANK2 (ankyrin 2)
- BMP7 (bone morphogenetic protein 7)
- ACAT2 (acetyl-CoA acetyltransferase 2)
- NOP14-AS1 (NOP14 antisense RNA 1)
- ADAMTS8 (ADAM metallopeptidase with thrombospondin type 1 motif 8)
- BMAL1 (basic helix-loop-helix ARNT like 1)
- ITCH (itchy E3 ubiquitin protein ligase)
- GJD2 (gap junction protein delta 2)
- SLC5A6 (solute carrier family 5 member 6)
- LSM14A (LSM14A mRNA processing body assembly factor)
- HMGCR (3-hydroxy-3-methylglutaryl-CoA reductase)
- BCLAF1 (BCL2 associated transcription factor 1)
- PIN1 (peptidylprolyl cis/trans isomerase, NIMA-interacting 1)
- UTP14A (UTP14A small subunit processome component)
- MAP3K12 (mitogen-activated protein kinase kinase kinase 12)
- ITGA8 (integrin subunit alpha 8)
- CASP2 (caspase 2)
- FLJ42627 (uncharacterized LOC645644)
